Organism: Homo sapiens
Source: Enrichr library RNAseq Automatic GEO Signatures Human
Set type: genes differentially expressed between conditions of a GEO RNA-seq study

Up-regulated or higher (249):
AC008268.2, AC092651.1, AC097374.2, AC145212.2, ACOXL, ADAM19, ADAMTS16, ADARB2, ADGRB2, AEN, AHCYL2, AKAP7, AL354822.1, AL589743.1, ALPL, AMOTL1, ANKRD20A17P, ANKRD20A8P, ANKRD26P3, ANOS1, AQP9, ARMC12, BASP1, BCL2L10, BEX3,
BMP2, BMS1P10, BMS1P22, BMS1P8, BP-21201H5.1, BP-21264C1.1, BP-2189O9.2, BTBD3, C1orf21, CAMK1D, CCR7, CD40, CD83, CDIN1, CDRT15P14, CFAP46, CFP, CH17-60O17.11, CLDN18, CLEC16A, CLINT1, CMA1, CMTM7, CNN3, COL1A1,
CSGALNACT1, CSMD1, CSPG4, CST7, CTD-2514C3.1, CTTNBP2NL, CXCR4, CYB5A, DCTPP1, DDX11L10, DDX11L5, DDX11L9, DDX43, DOK4, DPF3, DPY19L2, DPY19L2P1, DPYSL3, DTX1, DTX4, DUXAP9, EEF1DP3, EFNA5, EHBP1, EMILIN1,
EMILIN2, FAM182B, FARP1, FLVCR2, FRAT2, FRG1BP, FRG1DP, FRG1EP, FRG1GP, FRG1JP, FRMD4B, FRY, GALNT7, GLT1D1, GNA12, GPAT2, GPHN, GPR183, GUCY1A1, GUCY1B1, HCAR1, HDX, HERC2P10, HESX1, HOMER2P1,
HOPX, ID2, IFITM3, IGHVII-44-2, IGHVII-44-2D, IGKV1-8, IGKV1-9, IL18R1, IL18RAP, IL1R2, IL4R, INPP4A, IRAK3, ITGA1, JADE3, JPH4, KCNMB1, KCNMB4, KCNN1, KHDRBS3, KIFAP3, KLHL6, LBH, LHFPL6, LYLDT1,
MAGEB1, MAP4K4, MAPKBP1, MBOAT2, MCC, MGST2, MICAL3, MYO18B, NBPF3, NCF2, NEURL1, NFKBIZ, NIPSNAP3B, NLRP2, NMT2, NR2F2, OFCC1, OR2T3, OR2T5, OR5H7P, OR5H8, OTP, OTULINL, OXTR, PABPC1P4,
PDE7A, PDE9A, PER3, PHYH, PINLYP, PON2, POTEI, POU2F3, PPM1F, PPP1R3B, PRDM11, PRKCA, PRR18, PRR5L, PRRT3, PRRX1, PRSS21, PSTPIP2, PTGES3L-AARSD1, PTPN13, PTPRN2, PTTG1IP, PVR, RASSF4, RFLNB,
RGS12, RIMBP2, RMDN2, RNF19B, ROBO1, RORA, RP1-97D16.1, RP11-154P18.2, RP11-554D14.4, RP11-555K12.1, RP11-686D22.3, RP11-686D22.7, RP11-83M16.3, RPL23AP82, RPL7AP28, RPS6KA2, RUNX2, SAMD14, SCLY, SETMAR, SLC10A2, SLC35D2, SLC37A1, SLC45A3, SLFN11,
SLFN12, SMC1B, SNN, SNX18P12, SOCS1, SOX4, SPESP1, SPIC, SPRY2, SSBP3, ST3GAL1, STARD13, STAT5A, STING1, SUPT3H, SYNPO, TACR1, TBC1D16, TBXT, TCAM1P, TCFL5, TDRD12, TDRD9, TFPI2, TNFAIP2,
TP53BP2, TP53TG3D, TPTE, TRIP6, TSPAN12, TSPAN4, TSPYL5, TTC3P1, UBASH3A, UNC119, UXS1, VANGL2, VCAM1, VPS37B, VWA5A, WWTR1, XPNPEP2, ZAP70, ZFTA, ZG16B, ZNF154, ZNF595, ZPBP2, ZSWIM6

Down-regulated or lower (250):
SDR42E1 PLP2 SPDYE1 LRG1 GLI1 CD180 ALOX5 CLEC6A RALGPS2 LDLRAD3 IGHG3 PITX1 CAVIN1 NAPSB BICD1 SLC12A8 GCNT1 SLC31A1 QPCT TEAD4 FNDC11 SLC12A3 RAPGEF5 PCDHB11 KCTD12
LILRB3 ALG1L13P PPP4R4 RP11-1070B7.1 KCNJ16 IGHV1-69 KIZ ARHGAP23 SLC46A1 PDGFB JHY LRRC34 RPS20P22 FUOM PYGL KNTC1 SORBS2 CTDSPL TLDC2 SHISA8 COL4A4 FGFR1 LAX1 SREBF1 CAMKK2
LDLRAP1 ARHGEF10L LMO2 PCK2 MTMR9LP SNX22 SLC6A16 B3GNT9 BMP8B CD52 PRSS16 B3GALNT1 BCAS4 RP11-515E23.1 PGCKA1 MYO1E IGHGP MYBPC2 IL10 ZFAND4 ARMH1 ID3 SIT1 H2AC25 GLDC
ADM TFCP2L1 MXI1 HLA-DRB7 LILRA6 TRIM7 TRERF1 TRIM2 SNED1 GNB4 HSPA7 RABGAP1L TNFSF11 DGKD NEURL1B UCHL1 RP11-382A20.3 PTCH1 DHRS9 TYW1B TCF4 FCGR2A UNC13B AIM2 MYO7B
BHLHE41 BTNL9 IGHG1 TNXB RAB11FIP1 GAL3ST1 ANKRD13A CD1C MRC2 KIAA0408 RARRES2 COL4A3 MEF2B TMEM53 ADGRE2 TMEM156 CDKN2C FGD6 SYTL2 METTL27 HOGA1 PLAT VIL1 ITGAX MIXL1
LAG3 TEX9 CTD-2521M24.13 CYP4F3 SIGMAR1 KIAA0040 IGHG4 ACY3 RP11-619A10.1 MAP3K9 LRRK1 HOXC4 RHOBTB2 SEMA4A BIRC7 ARHGEF34P ETV5 BIK RAB43P1 MED12L GPCPD1 PLEKHA7 FAR2P2 CEACAM21 SERPIND1
PLXNA2 COMP CECR2 HTT SCIMP UQCC2 TUFT1 GDPD5 FCGR2B C2orf81 BMP4 BTN1A1 BLVRB IL19 RP11-1094M14.8 AGTR2 FKBP10 GNMT RGCC TMEM98 E2F3P1 DHRS4L2 LRRC31 LCK PCDHGA11
SRGAP3 FCRLA DHX58 LIMS3 SSPN S100A10 CBS PTPRJ SERPINA1 STAMBPL1 EYA2 EGR2 PCDHGC3 OBSCN BICDL1 EEIG1 IGKV3D-11 PPP1R3G IGHG2 AK7 PCDHGA12 CXCR2P1 EVI2A CD27 SYK
GPR160 TNFRSF13C FCGR2C RGS20 GRAPL CDCP1 RIMKLA PRAMENP TRPV3 GRAP LYL1 BORCS8-MEF2B PDCD1 NSG1 PCED1B UNC13A RP11-583F2.1 PAX8 LMCD1 SDC3 CHRNB2 ANKRD18A HCST ANKRD36BP2 KCNK6
FAM184A ECI2 GOLPH3L CSF2RB SMAD1 GCHFR METRN SPSB1 HCG22 GOLM1 PXDC1 TBXAS1 CYP4V2 SERPINB6 SLC8A3 AHNAK2 FAM149A CPNE5 AC004813.1 MYCL OR2A9P TGM2 ABLIM1 GSAP DIPK1A

Gene set: Icf-Specific Dnmt3B Interferes Intragenic GSE95743 1
Study: GSE95743
